Pre-Transplantational Post-Transplantational Fate Cartilage GSE116173 1
Homo sapiens, Enrichr library RNAseq Automatic GEO Signatures Human

Study: GSE116173
Set type: genes differentially expressed between conditions of a GEO RNA-seq study

Up-regulated or higher (250):
GPC5, PLA2G2A, CH17-264B6.4, SIK1, TPPP3, LIX1, GASK1A, EGFLAM, BTN3A1, FAM89A, BRCA2, GLUL, ARNT2, MEDAG, BLOC1S5-TXNDC5, LYVE1, CD2, VXN, OPRD1, TTC39C, DEPDC1B, IGSF3, CHI3L2, GPR37, SEMA6D,
EPYC, ENPP1, ENPP2, COL5A3, NUSAP1, NUF2, KIF11, ST8SIA1, ITIH5, EBF1, PEG10, PBX1, SRGN, SOWAHC, PLCE1, NPHP3-ACAD11, SYNE2, ARSK, HOPX, CITED2, RSPO3, PKP1, ARHGAP40, PITPNC1, PSIP1,
PDE10A, HNMT, DOCK5, MECOM, RUNX1, DGKK, CTDSPL, KCNQ5, DLG2, LAMA2, RASL10B, ZNF365, SFRP1, AC011043.1, SETBP1, TGFBR3, CTXND1, SNAP25, GRM3, CKLF-CMTM1, TCF4, ADGRL3, COL23A1, PGC, MAML2,
ART3, GRIK2, CLXN, INHBA, KCNE4, BEX1, PBX3, NDC80, RP11-463D19.2, VIPR1, LYPD6, TRIM9, UNC5C, TOP2A, GOLM1, ADAM22, KIF15, SLC1A1, LSAMP, RNF217, CDON, EFNB2, DEPDC1, SERPINA3, MSI2,
ZBBX, N4BP2L1, S100B, FKBP7, MEST, NECAB2, SLFN13, HCAR1, FGF2, NCAPG, CENPE, PLA2G7, ASTN1, FAM111A, IL17D, HIVEP2, ARHGAP11A, ITGA4, MTMR7, ADAMTS3, TSC22D1, RHBDL3, TMEM100, C1S, CDCA7,
DGAT2, SORBS1, C1QTNF9, PRKD1, LRIG3, MMP16, PMP2, TPD52L1, SLC1A3, HHIPL2, APCDD1, GALNT6, MANSC1, ANKFN1, LPCAT2, MPZL2, FAM107A, DIPK1C, TCF24, PLAT, SH3BGR, CERKL, SORCS1, ACO1, PYGL,
WEE1, SDC4, FCRL3, AOX1, ARSJ, KIAA1217, MARCKS, TMEM37, PPARGC1A, SMTNL2, LHFPL1, BMPER, JAKMIP2, CHRDL2, RAB39B, EFNA5, GNG2, SLC16A12, DOCK8, TLE4, NXF3, PLA2G4A, PIK3R3, SORBS2, SKA3,
DUSP2, AGPAT5, SERPINA5, UGT2B7, TRIM2, EYA4, LAMB1, DZIP1, FBXO21, MLLT11, RETREG1, ZNF682, AR, PPP1R3B, KIF14, SLC45A4, CENPF, NBEA, PLXDC2, ITPRIP, BRIP1, ST6GALNAC3, PAPPA, SUSD1, CNMD,
SESN3, SLC6A15, PDE4B, LRP12, SLC6A13, CCNE2, SFMBT2, PLEKHA2, FLRT3, IL1RAP, TMEM131L, PNMT, CACNA1D, GPRC5A, ASPM, APOLD1, NFIL3, CDK1, POLQ, CMPK2, BTG2, MEGF10, RNF168, CH507-42P11.8, PCOLCE2,
ZNF107, EFEMP1, EYA1, MCTP2, CXCL14, PCDH7, STC1, CKAP2L, OSMR, INSYN2B, GRHL3, PPP1R1B, GREM1, LUM, BICC1, IRAK3, CLIC6, MANBA, BMPR1B, POGLUT2, C5orf15, AMOT, HMGB2, AHCYL2, DMRTA1

Down-regulated or lower (250):
ECM2, CHMP4C, GRB10, PLEKHG1, TUBA1A, LRP4, COL4A5, SPTBN1, FGD3, C14orf132, NIBAN1, LAMA5, LMO7, PTGER3, GALNT17, PIEZO1, MYOM2, CRYBA2, MFGE8, SLC13A5, TPSG1, SBK1, CHD5, MAN2B2, NEURL1B,
PAPLN, IRX5, LSMEM2, HIVEP3, DYSF, C5AR2, CAPZB, DDR1, AOC3, VAV3, TMEM200A, KCNS3, TSPAN2, GPR153, AKT1, SLC8B1, FMOD, ARHGEF37, KRT89P, SELENOW, ANK1, KLHDC3, TUBB1, WNT5B, ZNF474,
TP53I3, CHRDL1, MSN, TMEM38A, RCAN2, CPNE5, BMF, KIF13B, TM7SF2, TJP2, CORO1B, NSDHL, VDR, SYT7, MARCHF8, SP7, AGT, ISG20, SHISA2, COL10A1, SAMD4A, WNT11, TUBA1C, PRELP, ANXA8,
TRNP1, RTL1, PACSIN2, ADAMTS1, CD55, RTN4RL1, TMEM158, RNF19B, SGCG, EHD1, LDLRAP1, ANXA2, NAAA, ZNF703, PRR16, ENTREP1, PPP1R3G, CREB3, CMAHP, ID2, HDAC5, CAV3, KPNA7, GAB2, DPYSL3,
THSD4, PHOSPHO1, TBC1D22B, PODXL, DOK5, PLEK2, CDKN1C, CSRP2, DOK7, PLXNB1, HDAC9, CCBE1, MTUS2, PINK1, RIPOR1, SLC25A1, FAT1, ADGRD1, ADGRE5, PRKX, CAPN1, AJAP1, DUSP7, EEF2K, LRATD1,
CTSZ, IL17B, TIMP3, MVD, MYORG, TSPAN14, MAST4, ATF5, DCTN1, CENPP, FGF14, ATP10A, CAV1, SPOCK1, BCL2, CD44, CNTN1, DPP3, WI2-1896O14.1, FGFBP2, AOC2, CA12, SLC7A1, ANO5, SMURF1,
SLC25A10, BMP2, MAP3K7CL, ELL3, TATDN2P3, COL4A6, TSC22D3, TTC9, KANK1, WNT10B, PHACTR3, HSPB7, CUX2, WBP1L, PDE11A, GYG1, STAT3, MRAS, PDGFA, NTAN1, SNORC, CACNA1H, CMIP, TRPA1, CDKN1A,
PSMD9, FOXL1, USP2, TRIM36, SPON2, PTH1R, SYNPO2, CPNE2, KLHL38, IBSP, C1orf74, F13A1, LRRN2, ZBTB7B, EFHD1, IRF6, FOXA2, LSS, MYO5B, PTPN3, ABTB3, ARID5A, SMPD3, RNF144A, ALPL,
RIMS3, LUZP2, ITGB2, LAMC1, TALDO1, COMTD1, IHH, TLN2, ERFE, SLC2A6, NEFM, SLCO2B1, BZW2, LOXL4, CMTM8, LRRC14B, DKK1, RAB11FIP4, TUSC1, C10orf71, DLL1, C1orf116, NINJ2, MYADM, TRIM47,
SORL1, SIPA1L2, KIF26B, TRIM14, IMPA2, ATP9A, RFTN1, FAM43A, OCIAD2, WDR1, SATB2, CDHR1, ARHGAP44, KLHL30, RTL3, SERPINA1, FHL3, KRT19, RIPOR3, PGAM2, SLC37A1, L3MBTL4, SLC44A2, JARID2, IGF1R
